# LY-2835219

Organism: Homo sapiens
Source: Enrichr library LINCS L1000 Chem Pert Consensus Sigs
Set type: genes differentially expressed after treatment with a drug or compound
Resource: https://maayanlab.cloud/sigcom-lincs/#/Download

Up-regulated or higher (245):
ABAT, ACAA1, ACAT1, ACOX2, ACP5, ADCY9, ADGRA3, ADO, AGT, AHCY, AHNAK2, AK4, ALB, ALDH1A1, ALDH2, ALDH8A1, ANK2, ANKRD10, ANKRD11, ANXA4, APLP2, ARHGEF3, ASAH1, ASB13, ASS1,
ATP6V0E2, AVL9, BDH1, BEX1, BGN, BHLHE41, BMP2, BPHL, BRD4, BST2, C3, CA12, CA9, CAD, CAPN15, CCDC86, CCL8, CCNB1IP1, CES2, CFB, CHERP, CHGB, CLUH, CNDP2, COASY,
COG2, COL4A6, COL9A3, CRABP1, CRTAP, CSTB, CTSS, CXCL10, CXCL11, CXCL14, CYCS, DESI1, DNAAF5, DNAJA3, DNPH1, E2F5, ECHDC2, EIF2S3, EREG, ESF1, FAH, FAM120A, FASN, FASTKD1, FGG,
FHIT, FKBP14, GAL, GALNT11, GALNT14, GGT1, GLOD4, GLS, GPI, GPNMB, GRINA, GSDME, GSTT1, GUCY1A1, HADHA, HDDC2, HLA-DQA1, HOMER3, HOOK2, HPN, HSD17B12, IFI44L, IFRD2, IGF2R, IL32,
INAVA, IPO13, IRAK1, ITGA3, ITPR3, KANK1, KAZN, KCNJ16, KLHDC10, KRT7, KRT81, LAMA5, LAMB1, LAMC2, LAPTM4B, LARP1, LARS2, LDOC1, LGALS2, LGALS3BP, LPCAT4, LPIN1, LRPPRC, MCCC2, MCOLN1,
MDH2, MELK, MFAP5, MKKS, MLEC, MMP7, MRPS2, MUC16, MXRA5, MYC, MYO5C, NAT10, NDUFA10, NME1, NOLC1, NOP16, NOP56, NPDC1, NPY1R, NUCLEOLIN, OBSL1, OXA1L, PABPC4, PAQR6, PCSK1N,
PCYOX1, PDZK1, PDZK1IP1, PEBP1, PGBD5, PHKA1, PILRB, PLXNB2, PNMA8A, POLRMT, POSTN, PPFIA1, PPIF, PPRC1, PRDX2, PRUNE2, PTDSS1, PTPRN2, PUM3, PUS1, PUS7, PXN, PYCR1, QPRT, RASA4,
RBP4, REPIN1, RET, RFNG, RHOBTB1, RNF128, RRBP1, RRP1B, SCARB1, SCG2, SCLY, SDC1, SH3YL1, SIRPA, SLC16A1, SLC22A5, SLC35F2, SLC38A1, SLC39A14, SLC3A1, SLC4A4, SLC67A1, SLC6A15, SLC7A1, SLIT3,
SND1, SOCS2, SPATA20, SRM, STARD7, STK25, SUGCT, TARBP1, TCTN1, TFPI2, TGFA, THBS2, TIMCC, TIMM13, TIMM17A, TKT, TM9SF3, TMCC1, TMEM120B, TMEM97, TNFAIP2, TNFRSF10B, TNFRSF21, TOMM20, TOMM34,
TPCN1, TPD52, TRAF3IP2, TRAF5, TRAP1, TRMT1, TSPAN1, TTC3, TUBB2B, VEGFA, VWA8, WASF3, WDR12, ZBED2, ZDHHC11, ZKSCAN1, ZNF195, ZNF264, ZNF512B, ZNF91

Down-regulated or lower (245):
ADI1, AGA, AKAP7, ALDH1A3, ANP32E, ANXA1, AOPEP, APOBEC3B, APOD, AQP3, ARG1, ARHGAP5, ASPM, ATF3, BARD1, BNIP3L, BRD8, BTG1, C4BPA, CARHSP1, CAV1, CAV2, CBR3, CCDC90B, CCK,
CCN2, CCNA2, CCNB2, CD55, CD59, CD69, CDC25C, CDCA3, CDK19, CDK2, CDKN1B, CDKN1C, CDKN2C, CDKN3, CEACAM6, CENPE, CENPU, CFD, CHIC2, CITED2, CKS2, CLEC2B, CMTM6, COIL, COL5A2,
CREG1, CSGALNACT1, CTDSP2, CTNNAL1, CUL4B, CXCL12, CYB5R4, DAAM1, DDAH2, DDX3Y, DEK, DHRS3, DLGAP5, DMD, DNAJB4, DNAJC9, DPYSL2, EAPP, EFCAB11, EGR3, EIF1AY, EMP2, ENPP4, EPS8, EZH2,
F13A1, FCGBP, FCGR3B, FGF13, FKBP3, FOXF1, FOXO4, FST, FSTL1, FXYD3, G0S2, GABARAPL1, GABPB1, GADD45B, GALC, GLRX, GLUL, GMNN, GTPBP8, HBP1, HDAC6, HEBP2, HECA, HERPUD1, HMGB2,
HMGB3, HMMR, HPF1, HPGD, HSPA2, ID2, ID3, ID4, IGF1R, IGFBP2, IGFBP4, IGFBP5, ILK, INHBB, IRF7, IRS2, ISOC1, ITGB3BP, ITM2A, JARID2, JPT1, KANK2, KCNJ2, KDM3A, KDM5D,
KIF14, KIF20A, KLHDC2, KLHL2, KRT15, KRT5, LMCD1, LMNB1, LMO2, LMO4, LXN, MAP3K5, MARCKS, MAT2B, MCM5, MMP9, MRPS16, MTUS1, MXRA8, NCAPD2, NCAPG, NDC80, NEK2, NEK7, NKX3-1,
NNMT, NPTX2, NR1D2, NR4A1, NR4A2, NUP88, NUSAP1, NXT2, OIP5, OLFM4, ORMDL2, OSR2, PCLAF, PDLIM3, PKIA, PLEKHA5, PLPP1, PLPP3, PNRC1, POLB, POLE2, PPM1D, PPP1CA, PPP1R12A, PPP2R3C,
PPP3CA, PRIM1, PRKAR2B, PSIP1, PSMA6, PTBP2, PTCH1, PTTG1, RAD51AP1, RAPGEF2, RASA1, RB1CC1, REXO2, RGS2, RIN2, RPA3, RPS27L, RPS4Y1, RPS6KA5, RTN2, RYR1, S100A13, S100P, SAP30, SCGB1D2,
SCGB2A2, SELENOP, SERPINB5, SGK1, SKP1, SLC24A3, SLC38A2, SMC4, SPARCL1, SPC25, SRGN, SSX1, STAB1, STMN1, STOM, SYNM, TBC1D15, TCN1, TENT5A, TFF3, TFPI, TGIF1, TMEM100, TMEM50A, TMPO,
TMSB15A, TOP2A, TP63, TRIM29, TRMT5, TSC22D3, TSPAN13, TTK, TYROBP, UBE2B, UBE2E3, UBE2S, VEZF1, WDTC1, WIF1, WNT5A, ZBTB16, ZBTB18, ZDHHC17, ZFPM2
